# Methyl aminolevulinate (hydrochloride)_NCI-H1573

Organism: Homo sapiens
Source: Harmonizome dataset Tahoe Therapeutics Tahoe 100M Perturbation Atlas
Set type: drug perturbation
Association: gene-drug perturbation associations by differential expression of gene following drug perturbation
Measurement: gene expression by RNA-seq

Methyl aminolevulinate (hydrochloride) perturbation in NCI-H1573 cell line (Tahoe Therapeutics)

Increased expression (100):
- MT2A (metallothionein 2A)
- FTH1 (ferritin heavy chain 1)
- RPS3 (ribosomal protein S3)
- MKI67 (marker of proliferation Ki-67)
- B2M (beta-2-microglobulin)
- SRRM2 (serine/arginine repetitive matrix 2)
- TOP1 (DNA topoisomerase I)
- PPFIA1 (PPFI scaffold protein A1)
- LAMC2 (laminin subunit gamma 2)
- MYH9 (myosin heavy chain 9)
- RNF145 (ring finger protein 145)
- FTL (ferritin light chain)
- PRRC2C (proline rich coiled-coil 2C)
- GCLC (glutamate-cysteine ligase catalytic subunit)
- UBA6 (ubiquitin like modifier activating enzyme 6)
- RPS6 (ribosomal protein S6)
- RPL37A (ribosomal protein L37a)
- GSK3B (glycogen synthase kinase 3 beta)
- RICTOR (RPTOR independent companion of MTOR complex 2)
- PABPC1 (poly(A) binding protein cytoplasmic 1)
- PTPN12 (protein tyrosine phosphatase non-receptor type 12)
- KTN1 (kinectin 1)
- ZNF292 (zinc finger protein 292)
- VEGFA (vascular endothelial growth factor A)
- MCL1 (MCL1 apoptosis regulator, BCL2 family member)
- CCNL1 (cyclin L1)
- CYP24A1 (cytochrome P450 family 24 subfamily A member 1)
- ARGLU1 (arginine and glutamate rich 1)
- ADAM9 (ADAM metallopeptidase domain 9)
- SMURF1 (SMAD specific E3 ubiquitin protein ligase 1)
- EEF2 (eukaryotic translation elongation factor 2)
- SETD5 (SET domain containing 5)
- RPS8 (ribosomal protein S8)
- ANKRD11 (ankyrin repeat domain 11)
- EGFR (epidermal growth factor receptor)
- RPL35A (ribosomal protein L35a)
- CAMTA1 (calmodulin binding transcription activator 1)
- RPL7 (ribosomal protein L7)
- LRRFIP1 (LRR binding FLII interacting protein 1)
- ADAM17 (ADAM metallopeptidase domain 17)
- GPAT3 (glycerol-3-phosphate acyltransferase 3)
- MCTP1 (multiple C2 and transmembrane domain containing 1)
- KDM6A (lysine demethylase 6A)
- PCBP2 (poly(rC) binding protein 2)
- MSN (moesin)
- RPS12 (ribosomal protein S12)
- CAPZA2 (capping actin protein of muscle Z-line subunit alpha 2)
- RTN4 (reticulon 4)
- LUC7L3 (LUC7 like 3 pre-mRNA splicing factor)
- KCNMA1 (potassium calcium-activated channel subfamily M alpha 1)
- KMT2E (lysine methyltransferase 2E (inactive))
- ARRDC3 (arrestin domain containing 3)
- PDE4D (phosphodiesterase 4D)
- ENO1 (enolase 1)
- RPLP1 (ribosomal protein lateral stalk subunit P1)
- RPL11 (ribosomal protein L11)
- RBPJ (recombination signal binding protein for immunoglobulin kappa J region)
- MACF1 (microtubule actin crosslinking factor 1)
- MATR3 (matrin 3)
- ARID4B (AT-rich interaction domain 4B)
- VMP1 (vacuole membrane protein 1)
- RPS23 (ribosomal protein S23)
- RAB6A (RAB6A, member RAS oncogene family)
- TFG (trafficking from ER to golgi regulator)
- PNISR (PNN interacting serine and arginine rich protein)
- PNN (pinin, desmosome associated protein)
- CES1 (carboxylesterase 1)
- ARHGEF12 (Rho guanine nucleotide exchange factor 12)
- KDM2A (lysine demethylase 2A)
- TPM3 (tropomyosin 3)
- ANKRD10 (ankyrin repeat domain 10)
- ANXA5 (annexin A5)
- WAC (WW domain containing adaptor with coiled-coil)
- AKAP13 (A-kinase anchoring protein 13)
- UVRAG (UV radiation resistance associated)
- HERC4 (HECT and RLD domain containing E3 ubiquitin protein ligase 4)
- NAMPT (nicotinamide phosphoribosyltransferase)
- UBE2D3 (ubiquitin conjugating enzyme E2 D3)
- LANCL2 (LanC like glutathione S-transferase 2)
- RNF149 (ring finger protein 149)
- FNDC3B (fibronectin type III domain containing 3B)
- NUP58 (nucleoporin 58)
- NDUFV2 (NADH:ubiquinone oxidoreductase core subunit V2)
- PPP6R3 (protein phosphatase 6 regulatory subunit 3)
- HIVEP2 (HIVEP zinc finger 2)
- SMAD3 (SMAD family member 3)
- ITGA2 (integrin subunit alpha 2)
- DHX15 (DEAH-box helicase 15)
- RPS25 (ribosomal protein S25)
- CUL3 (cullin 3)
- OGT (O-linked N-acetylglucosamine (GlcNAc) transferase)
- EIF4B (eukaryotic translation initiation factor 4B)
- RPS17 (ribosomal protein S17)
- TENT2 (terminal nucleotidyltransferase 2)
- CAB39 (calcium binding protein 39)
- AP1S3 (adaptor related protein complex 1 subunit sigma 3)
- CTTN (cortactin)
- ITCH (itchy E3 ubiquitin protein ligase)
- WDR26 (WD repeat domain 26)
- ZNF148 (zinc finger protein 148)

Decreased expression (100):
HSP90B1 LMO7 GAPDH CD55 HSPA5 ASPH ERO1A SLTM CXCL8 ARIH1 HDLBP EGR1 SEMA3C ACTG1 CANX AHNAK NABP1 H1-0 GM2A OSMR HBP1 SOD2 CEACAM5 BLZF1 MAML3
AGR2 INTS6 EMP1 MORF4L2 ATP1B1 SRGAP1 PTGS2 BMAL2 CEACAM6 EFNA5 S100A10 CCND1 FOS TRIM56 SPDYA MYOF ERRFI1 FOXP1 EXT1 DOCK5 PHLDB2 LOC112694756 RERE SLC38A2 RIN2
PER2 GOLGB1 ARF1 LGALS12 TRAPPC9 RNF213 TBC1D5 ANK3 MGAT4C TES CAV1 TAOK1 TJP1 DSCAM NCOA7 SP100 ROCK2 SMYD3 ZC3H11A NR4A1 RIMS2 ABL2 NR4A3 ARHGAP5 FAAH2
SLC5A3 HYOU1 GPRC5A LRP12 ZMYND8 LDHA SCD SDC4 ZSWIM6 NAALADL2 PATJ GNB1 DYNC1H1 ARL6IP1 ZBTB20 COPB2 IRF1 EZR DNAH14 IER3 FOSB ERC1 WSB1 SEMA4B CDK12
